Trametinib (DMSO_SW48
Homo sapiens, Harmonizome dataset Tahoe Therapeutics Tahoe 100M Perturbation Atlas

Trametinib (DMSO perturbation in SW48 cell line (Tahoe Therapeutics)

Set type: drug perturbation
Association: gene-drug perturbation associations by differential expression of gene following drug perturbation
Measurement: gene expression by RNA-seq

Increased expression (100):
- CD36 (CD36 molecule (CD36 blood group))
- RUNX2 (RUNX family transcription factor 2)
- AXIN2 (axin 2)
- OXR1 (oxidation resistance 1)
- P4HA1 (prolyl 4-hydroxylase subunit alpha 1)
- NAALADL2 (N-acetylated alpha-linked acidic dipeptidase like 2)
- KMT2C (lysine methyltransferase 2C)
- ZNRF3 (zinc and ring finger 3)
- RAD51B (RAD51 paralog B)
- GOLGA4 (golgin A4)
- GNAT3 (G protein subunit alpha transducin 3)
- KDM6A (lysine demethylase 6A)
- EEF1A1 (eukaryotic translation elongation factor 1 alpha 1)
- EEF2 (eukaryotic translation elongation factor 2)
- BBX (BBX high mobility group box domain containing)
- DSPP (dentin sialophosphoprotein)
- HNRNPA1 (heterogeneous nuclear ribonucleoprotein A1)
- CANX (calnexin)
- BAMBI (BMP and activin membrane bound inhibitor)
- OGA (O-GlcNAcase)
- PRELID2 (PRELI domain containing 2)
- KMT2E (lysine methyltransferase 2E (inactive))
- ARHGAP32 (Rho GTPase activating protein 32)
- ANLN (anillin, actin binding protein)
- FAT1 (FAT atypical cadherin 1)
- KDM3A (lysine demethylase 3A)
- HNRNPA2B1 (heterogeneous nuclear ribonucleoprotein A2/B1)
- TAF15 (TATA-box binding protein associated factor 15)
- PABPC1 (poly(A) binding protein cytoplasmic 1)
- ALCAM (activated leukocyte cell adhesion molecule)
- GNPDA1 (glucosamine-6-phosphate deaminase 1)
- GSK3B (glycogen synthase kinase 3 beta)
- ZNF292 (zinc finger protein 292)
- GARS1 (glycyl-tRNA synthetase 1)
- PDE4B (phosphodiesterase 4B)
- RPS2 (ribosomal protein S2)
- LGALS3 (galectin 3)
- STRN3 (striatin 3)
- ARL6IP1 (ARL6 interacting reticulophagy regulator 1)
- PIK3C2A (phosphatidylinositol-4-phosphate 3-kinase catalytic subunit type 2 alpha)
- AKAP9 (A-kinase anchoring protein 9)
- NCKAP1 (NCK associated protein 1)
- MTUS1 (microtubule associated scaffold protein 1)
- NEK7 (NIMA related kinase 7)
- TNRC6B (trinucleotide repeat containing adaptor 6B)
- RNF43 (ring finger protein 43)
- MLLT10 (MLLT10 histone lysine methyltransferase DOT1L cofactor)
- GPR15 (G protein-coupled receptor 15)
- PPP2R5E (protein phosphatase 2 regulatory subunit B'epsilon)
- TANC1 (tetratricopeptide repeat, ankyrin repeat and coiled-coil containing 1)
- ANKRD11 (ankyrin repeat domain 11)
- LPP (LIM domain containing preferred translocation partner in lipoma)
- GMDS (GDP-mannose 4,6-dehydratase)
- ELF3 (E74 like ETS transcription factor 3)
- COG5 (component of oligomeric golgi complex 5)
- RBM33 (RNA binding motif protein 33)
- RBPJ (recombination signal binding protein for immunoglobulin kappa J region)
- CEP152 (centrosomal protein 152)
- GFPT1 (glutamine--fructose-6-phosphate transaminase 1)
- CDC73 (cell division cycle 73)
- CPEB2 (cytoplasmic polyadenylation element binding protein 2)
- TNS3 (tensin 3)
- WAC (WW domain containing adaptor with coiled-coil)
- BTBD9 (BTB domain containing 9)
- PHC3 (polyhomeotic homolog 3)
- ENO1 (enolase 1)
- MAP4K3 (mitogen-activated protein kinase kinase kinase kinase 3)
- RLF (RLF zinc finger)
- CARS1 (cysteinyl-tRNA synthetase 1)
- PHKB (phosphorylase kinase regulatory subunit beta)
- WDPCP (WD repeat containing planar cell polarity effector)
- RB1CC1 (RB1 inducible coiled-coil 1)
- HNRNPA3 (heterogeneous nuclear ribonucleoprotein A3)
- CENPF (centromere protein F)
- KDM4B (lysine demethylase 4B)
- EIF4G2 (eukaryotic translation initiation factor 4 gamma 2)
- REV3L (REV3 like, DNA directed polymerase zeta catalytic subunit)
- HELZ (helicase with zinc finger)
- SRP54 (signal recognition particle 54)
- CEP350 (centrosomal protein 350)
- LUC7L2 (LUC7 like 2, pre-mRNA splicing factor)
- EPS8 (EGFR pathway substrate 8, signaling adaptor)
- TBC1D22A (TBC1 domain family member 22A)
- EWSR1 (EWS RNA binding protein 1)
- RPL13A (ribosomal protein L13a)
- BIRC3 (baculoviral IAP repeat containing 3)
- CDK19 (cyclin dependent kinase 19)
- TRA2A (transformer 2 alpha homolog)
- TAS2R14 (taste 2 receptor member 14)
- TM9SF3 (transmembrane 9 superfamily member 3)
- TFG (trafficking from ER to golgi regulator)
- ARGLU1 (arginine and glutamate rich 1)
- TMTC2 (transmembrane O-mannosyltransferase targeting cadherins 2)
- KIZ (kizuna centrosomal protein)
- TENT2 (terminal nucleotidyltransferase 2)
- PRRC2C (proline rich coiled-coil 2C)
- BCAS3 (BCAS3 microtubule associated cell migration factor)
- CTNND1 (catenin delta 1)
- SBF2 (SET binding factor 2)
- SPTAN1 (spectrin alpha, non-erythrocytic 1)

Decreased expression (100):
- CD55 (CD55 molecule (Cromer blood group))
- PHLDA1 (pleckstrin homology like domain family A member 1)
- AREG (amphiregulin)
- HMGA2 (high mobility group AT-hook 2)
- EGR1 (early growth response 1)
- IER3 (immediate early response 3)
- TMSB10 (thymosin beta 10)
- SERPINB1 (serpin family B member 1)
- HSP90AA1 (heat shock protein 90 alpha family class A member 1)
- FERMT1 (FERM domain containing kindlin 1)
- RCOR1 (REST corepressor 1)
- ITGA2 (integrin subunit alpha 2)
- GAPDH (glyceraldehyde-3-phosphate dehydrogenase)
- GPRC5A (G protein-coupled receptor class C group 5 member A)
- NDRG1 (N-myc downstream regulated 1)
- PTMA (prothymosin alpha)
- ANXA2 (annexin A2)
- ACTG1 (actin gamma 1)
- LAMC2 (laminin subunit gamma 2)
- EGFR (epidermal growth factor receptor)
- EZR (ezrin)
- SNX9 (sorting nexin 9)
- HMGA1 (high mobility group AT-hook 1)
- S100A10 (S100 calcium binding protein A10)
- ITGA6 (integrin subunit alpha 6)
- FOSL1 (FOS like 1, AP-1 transcription factor subunit)
- ITPRID2 (ITPR interacting domain containing 2)
- TOP1 (DNA topoisomerase I)
- NTSR1 (neurotensin receptor 1)
- EMP1 (epithelial membrane protein 1)
- LOC102724023 (glutamine amidotransferase class 1 domain containing 3B)
- ITPKC (inositol-trisphosphate 3-kinase C)
- FHL2 (four and a half LIM domains 2)
- YWHAZ (tyrosine 3-monooxygenase/tryptophan 5-monooxygenase activation protein zeta)
- SLC4A7 (solute carrier family 4 member 7)
- TEAD1 (TEA domain transcription factor 1)
- LAMA4 (laminin subunit alpha 4)
- DCBLD2 (discoidin, CUB and LCCL domain containing 2)
- LAMB3 (laminin subunit beta 3)
- LMO7 (LIM domain 7)
- TPT1 (tumor protein, translationally-controlled 1)
- ITGB1 (integrin subunit beta 1)
- ZFP36L1 (ZFP36 like 1 zinc finger CCCH-type)
- S100A6 (S100 calcium binding protein A6)
- IGFBP3 (insulin like growth factor binding protein 3)
- PLAUR (plasminogen activator, urokinase receptor)
- EREG (epiregulin)
- KLF5 (KLF transcription factor 5)
- FAM3C (FAM3 metabolism regulating signaling molecule C)
- KLK10 (kallikrein related peptidase 10)
- FOS (Fos proto-oncogene, AP-1 transcription factor subunit)
- CALM1 (calmodulin 1)
- HSPD1 (heat shock protein family D (Hsp60) member 1)
- BCL2L1 (BCL2 like 1)
- VMP1 (vacuole membrane protein 1)
- JARID2 (jumonji and AT-rich interaction domain containing 2)
- TXNRD1 (thioredoxin reductase 1)
- MGAT5 (alpha-1,6-mannosylglycoprotein 6-beta-N-acetylglucosaminyltransferase)
- TPM4 (tropomyosin 4)
- CD9 (CD9 molecule)
- SEMA3B (semaphorin 3B)
- VCL (vinculin)
- RPS24 (ribosomal protein S24)
- EHBP1 (EH domain binding protein 1)
- MCL1 (MCL1 apoptosis regulator, BCL2 family member)
- S100A11 (S100 calcium binding protein A11)
- SPATA13 (spermatogenesis associated 13)
- AKAP12 (A-kinase anchoring protein 12)
- RPS6KA5 (ribosomal protein S6 kinase A5)
- KIAA0040 (KIAA0040)
- MPRIP (myosin phosphatase Rho interacting protein)
- SLC20A1 (solute carrier family 20 member 1)
- NCEH1 (neutral cholesterol ester hydrolase 1)
- PERP (p53 apoptosis effector related to PMP22)
- UBC (ubiquitin C)
- CUX1 (cut like homeobox 1)
- DUSP4 (dual specificity phosphatase 4)
- GDF15 (growth differentiation factor 15)
- MYO5B (myosin VB)
- LDHA (lactate dehydrogenase A)
- AKAP13 (A-kinase anchoring protein 13)
- VTI1A (vesicle transport through interaction with t-SNAREs 1A)
- LRRFIP1 (LRR binding FLII interacting protein 1)
- CCND1 (cyclin D1)
- RALGPS2 (Ral GEF with PH domain and SH3 binding motif 2)
- PDLIM5 (PDZ and LIM domain 5)
- KRT18 (keratin 18)
- HPGD (15-hydroxyprostaglandin dehydrogenase)
- ATL2 (atlastin GTPase 2)
- SPRED2 (sprouty related EVH1 domain containing 2)
- ATP2B1 (ATPase plasma membrane Ca2+ transporting 1)
- CBX3 (chromobox 3)
- CMSS1 (cms1 ribosomal small subunit homolog)
- LOC112694756 (uncharaterized LOC112694756)
- IER2 (immediate early response 2)
- PTPN12 (protein tyrosine phosphatase non-receptor type 12)
- SKAP1 (src kinase associated phosphoprotein 1)
- PALD1 (phosphatase domain containing paladin 1)
- ZSWIM6 (zinc finger SWIM-type containing 6)
- CDCP1 (CUB domain containing protein 1)
